Experiment: linc1259 experiment 49
Species: Mus musculus
Database: LncRNA2Target, expression changes after lncRNA knockdown or overexpression

Genes that go up (94):
- 1700031C06Rik (RIKEN cDNA 1700031C06 gene)
- 2300009A05Rik (RIKEN cDNA 2300009A05 gene)
- 4930556A20Rik (RIKEN cDNA 4930556A20 gene)
- 4930579K19Rik (RIKEN cDNA 4930579K19 gene)
- 4930592I03Rik (RIKEN cDNA 4930592I03 gene)
- 5031410I06Rik (RIKEN cDNA 5031410I06 gene)
- A2m (alpha-2-macroglobulin)
- A930018M24Rik (RIKEN cDNA A930018M24 gene)
- Ablim2 (actin-binding LIM protein 2)
- Ackr4 (atypical chemokine receptor 4)
- Aipl1 (aryl hydrocarbon receptor-interacting protein-like 1)
- Ak8 (adenylate kinase 8)
- Apobec3 (apolipoprotein B mRNA editing enzyme, catalytic polypeptide 3)
- Arsg (arylsulfatase G)
- As3mt (arsenite methyltransferase)
- Ascc1 (activating signal cointegrator 1 complex subunit 1)
- Calr3 (calreticulin 3)
- Caly (calcyon neuron-specific vesicular protein)
- Cda (cytidine deaminase)
- Cfap263 (cilia and flagella associated protein 263)
- Chrnb1 (cholinergic receptor nicotinic beta 1 subunit)
- Clec11a (C-type lectin domain family 11, member a)
- Ctbs (chitobiase)
- Cyp2j9 (cytochrome P450, family 2, subfamily j, polypeptide 9)
- D630023F18Rik (RIKEN cDNA D630023F18 gene)
- Dennd6b (DENN domain containing 6B)
- Dmrt1 (doublesex and mab-3 related transcription factor 1)
- Dmrtc2 (doublesex and mab-3 related transcription factor like family C2)
- Dok5 (docking protein 5)
- Drc3 (dynein regulatory complex subunit 3)
- Echdc3 (enoyl Coenzyme A hydratase domain containing 3)
- Eps8l2 (EPS8-like 2)
- Ero1a (endoplasmic reticulum oxidoreductase 1 alpha)
- Espn (espin)
- Fam229b (family with sequence similarity 229, member B)
- Fgf11 (fibroblast growth factor 11)
- Fgg (fibrinogen gamma chain)
- Fn3k (fructosamine 3 kinase)
- Frmpd1 (FERM and PDZ domain containing 1)
- Gbe1 (1,4-alpha-glucan branching enzyme 1)
- Grap2 (GRB2-related adaptor protein 2)
- Gsto2 (glutathione S-transferase omega 2)
- Heph (hephaestin)
- Hscb (HscB iron-sulfur cluster co-chaperone)
- Katnal2 (katanin p60 subunit A-like 2)
- Kctd7 (potassium channel tetramerisation domain containing 7)
- Lag3 (lymphocyte-activation gene 3)
- Lrriq4 (leucine-rich repeats and IQ motif containing 4)
- Map2k6 (mitogen-activated protein kinase kinase 6)
- Mapre3 (microtubule-associated protein, RP/EB family, member 3)
- Meiob (meiosis specific with OB domains)
- Mfsd6l (major facilitator superfamily domain containing 6-like)
- Mmp9 (matrix metallopeptidase 9)
- Morn1 (MORN repeat containing 1)
- Mucl2 (mucin-like 2)
- Npcd (neuronal pentraxin chromo domain)
- Or5ak25 (olfactory receptor family 5 subfamily AK member 25)
- Or6b3 (olfactory receptor family 6 subfamily B member 3)
- Oxsm (3-oxoacyl-ACP synthase, mitochondrial)
- Pabir2 (PABIR family member 2)
- Padi2 (peptidyl arginine deiminase, type II)
- Pax9 (paired box 9)
- Phka1 (phosphorylase kinase alpha 1)
- Plxnc1 (plexin C1)
- Prr36 (proline rich 36)
- Rassf6 (Ras association (RalGDS/AF-6) domain family member 6)
- Retreg1 (reticulophagy regulator 1)
- Rgl3 (ral guanine nucleotide dissociation stimulator-like 3)
- Rhbdd1 (rhomboid domain containing 1)
- Rsph3a (radial spoke 3A homolog (Chlamydomonas))
- Rundc3a (RUN domain containing 3A)
- Scgb2b2 (secretoglobin, family 2B, member 2)
- Scnn1a (sodium channel, nonvoltage-gated 1 alpha)
- Scrn3 (secernin 3)
- Serpinb8 (serine (or cysteine) peptidase inhibitor, clade B, member 8)
- Slc16a14 (solute carrier family 16 (monocarboxylic acid transporters), member 14)
- Sobp (sine oculis binding protein)
- Sort1 (sortilin 1)
- Spa17 (sperm autoantigenic protein 17)
- Spire1 (spire type actin nucleation factor 1)
- Stac2 (SH3 and cysteine rich domain 2)
- Sv2a (synaptic vesicle glycoprotein 2a)
- Syngr1 (synaptogyrin 1)
- Tcea2 (transcription elongation factor A (SII), 2)
- Tgfa (transforming growth factor alpha)
- Tmem106c (transmembrane protein 106C)
- Tmem138 (transmembrane protein 138)
- Tmem260 (transmembrane protein 260)
- Tnnc1 (troponin C, cardiac/slow skeletal)
- Trappc8 (trafficking protein particle complex 8)
- Wdr20rt (WD repeat domain 20, retrogene)
- Wdsub1 (WD repeat, SAM and U-box domain containing 1)
- Zc3h12c (zinc finger CCCH type containing 12C)
- Zmynd10 (zinc finger, MYND domain containing 10)

Genes that go down (7):
- Srf (serum response factor)
- Impdh1 (inosine monophosphate dehydrogenase 1)
- Pop1 (processing of precursor 1, ribonuclease P/MRP family, (S. cerevisiae))
- Arglu1 (arginine and glutamate rich 1)
- Smad7 (SMAD family member 7)
- Tma7 (translational machinery associated 7)
- Tyms (thymidylate synthase)
